BRD-K78122587_-666_A375_6.0_h_10.0_um
Homo sapiens, Harmonizome dataset LINCS L1000 CMAP Signatures of Differentially Expressed Genes for Small Molecules

Set type: small molecule perturbation
Association: gene-small molecule associations by differential expression of gene following small molecule perturbation
Measurement: gene expression by L1000 assay

Increased expression (46):
ARHGEF2, MSMO1, SLC7A11, COLEC12, SFN, KRT15, IGLV3-19, SEL1L3, NUPR1, ETV1, WIPI1, PEG3, HMOX1, IGHM, HSPA6, CCL20, BTG2, BHLHE41, HERPUD1, CD55, DLK1, ADGRG1, SHB, DOK5, PHGDH,
DUSP4, H1-0, PDGFRL, DDIT4, SCD, HSPA13, NFIB, PTN, VDR, INSIG1, ASNS, IGLJ3, LDLR, SQSTM1, MB, HMGCS1, FDFT1, 1060P11.3, SQLE, CCNG2, CHI3L1

Decreased expression (14):
- GJA1 (gap junction protein alpha 1)
- GPATCH8 (G-patch domain containing 8)
- CCND1 (cyclin D1)
- NAT1 (N-acetyltransferase 1)
- CD59 (CD59 molecule (CD59 blood group))
- PODXL (podocalyxin like)
- FGFR3 (fibroblast growth factor receptor 3)
- CIAPIN1 (cytokine induced apoptosis inhibitor 1)
- CRIM1 (cysteine rich transmembrane BMP regulator 1)
- PRSS23 (serine protease 23)
- TUBB2A (tubulin beta 2A class IIa)
- IGFBP7 (insulin like growth factor binding protein 7)
- SRSF6 (serine and arginine rich splicing factor 6)
- LTF (lactotransferrin)
